# CPC004 PC3 24H-fluvastatin-10.0

Organism: Homo sapiens
Source: Enrichr library LINCS L1000 Chem Pert
Set type: genes differentially expressed after treatment with a drug or compound
Resource: https://clue.io/

Up-regulated or higher (41):
- ACAA2 (acetyl-CoA acyltransferase 2)
- ADH5 (alcohol dehydrogenase 5 (class III), chi polypeptide)
- AFF1 (ALF transcription elongation factor 1)
- AK2 (adenylate kinase 2)
- APEH (acylaminoacyl-peptide hydrolase)
- APMAP (adipocyte plasma membrane associated protein)
- APOE (apolipoprotein E)
- ASCL1 (achaete-scute family bHLH transcription factor 1)
- ATF1 (activating transcription factor 1)
- ATP2C1 (ATPase secretory pathway Ca2+ transporting 1)
- C1QA (complement C1q A chain)
- CCND2 (cyclin D2)
- CDC14A (cell division cycle 14A)
- CEP76 (centrosomal protein 76)
- DICER1 (dicer 1, ribonuclease III)
- DNAH9 (dynein axonemal heavy chain 9)
- DNAJC6 (DnaJ heat shock protein family (Hsp40) member C6)
- DYNC1LI2 (dynein cytoplasmic 1 light intermediate chain 2)
- EDA (ectodysplasin A)
- HNRNPH3 (heterogeneous nuclear ribonucleoprotein H3)
- IL16 (interleukin 16)
- ITGA2B (integrin subunit alpha 2b)
- ITGB3 (integrin subunit beta 3)
- MSX1 (msh homeobox 1)
- NEU2 (neuraminidase 2)
- NPBWR2 (neuropeptides B and W receptor 2)
- NQO2 (N-ribosyldihydronicotinamide:quinone dehydrogenase 2)
- NR2F6 (nuclear receptor subfamily 2 group F member 6)
- PMPCA (peptidase, mitochondrial processing subunit alpha)
- PNLIPRP2 (pancreatic lipase related protein 2 (gene/pseudogene))
- PPP1R14B (protein phosphatase 1 regulatory inhibitor subunit 14B)
- PTGDR (prostaglandin D2 receptor)
- RARB (retinoic acid receptor beta)
- SLC29A1 (solute carrier family 29 member 1 (Augustine blood group))
- SLC38A7 (solute carrier family 38 member 7)
- SOX11 (SRY-box transcription factor 11)
- ST3GAL6 (ST3 beta-galactoside alpha-2,3-sialyltransferase 6)
- TALDO1 (transaldolase 1)
- TANC2 (tetratricopeptide repeat, ankyrin repeat and coiled-coil containing 2)
- TCP11L1 (t-complex 11 like 1)
- WFDC8 (WAP four-disulfide core domain 8)

Down-regulated or lower (15):
ACOT7, ADGRB3, ARF1, BIN1, BMP1, CCDC92, CCL5, CFLAR, EED, ELAVL1, IQGAP1, KIF14, PSMG1, SLC5A6, SMNDC1
